Organism: Homo sapiens
Source: Enrichr library LINCS L1000 Chem Pert
Set type: genes differentially expressed after treatment with a drug or compound
Resource: https://clue.io/

Up-regulated or higher (59):
RBM25, HSPB8, SFRP1, CTSZ, AMFR, PLK2, LEF1, ZMYM2, QPRT, ECM1, RBM3, AMDHD2, AURKA, IRF8, RBBP6, IGF2BP3, BAZ1A, RPL39L, ELP1, COCH, S100A12, GZMB, COL10A1, TOX3, DKK3,
PIGB, GCNT1, TCL1A, PLBD1, GDPD5, CTSV, CDH1, DNTTIP2, DNAJA3, APOA1, SUV39H1, TUBB2A, CLPX, BAG2, AMIGO2, SLC7A5, H2BC8, CCL5, HEPH, NPTN, KANK1, LCK, CRELD2, IL7R, SORL1,
COL11A1, LUC7L3, CEACAM6, GPR171, HOPX, IGHM, SH3BGRL, EPB41L3, BIK

Down-regulated or lower (65):
CA12 KRT19 IGFBP4 NRCAM LYSET ARMCX2 NAMPT CDCA4 LGALS1 CCNE2 CDK1 AKAP12 MECOM TFPI2 TOP2A SLC16A3 NR4A2 PEG10 AKR1C3 GDF15 MARCHF6 NRN1 FJX1 SUB1 NMU
EHF DLD GTPBP8 CDKN2C MDK RRM2 PACSIN3 TCIM TOX ID1 EIF5A TEAD1 WFDC2 PAX2 SLC4A4 LGR5 GUSB SOBP PNMA2 IFIT5 SOD2 ALDH6A1 ATF3 IGFBP5 UBR7
NUSAP1 PTGES PCSK1 STAT1 SERPINB4 CHI3L1 FCGBP LUM GLUL HOXA5 RELN SERPINB3 MAOA MAPT C3

Gene set: LJP008 MCF7 24H-GSK-461364-0.12
